Organism: Homo sapiens
Source: Enrichr library LINCS L1000 Chem Pert
Set type: genes differentially expressed after treatment with a drug or compound
Resource: https://clue.io/

Up-regulated or higher (29):
- HLF (HLF transcription factor, PAR bZIP family member)
- SLC22A1 (solute carrier family 22 member 1)
- CHST3 (carbohydrate sulfotransferase 3)
- CEP290 (centrosomal protein 290)
- NOSIP (nitric oxide synthase interacting protein)
- SIKE1 (suppressor of IKBKE 1)
- RGS5 (regulator of G protein signaling 5)
- ATP2B3 (ATPase plasma membrane Ca2+ transporting 3)
- PLXNA1 (plexin A1)
- BGN (biglycan)
- ARHGEF2 (Rho/Rac guanine nucleotide exchange factor 2)
- FZD1 (frizzled class receptor 1)
- BCLAF1 (BCL2 associated transcription factor 1)
- ALG12 (ALG12 alpha-1,6-mannosyltransferase)
- PLXDC1 (plexin domain containing 1)
- GABRA4 (gamma-aminobutyric acid type A receptor subunit alpha4)
- CYLD (CYLD lysine 63 deubiquitinase)
- PSMG1 (proteasome assembly chaperone 1)
- CCDC33 (coiled-coil domain containing 33)
- ACTL7A (actin like 7A)
- SLC3A2 (solute carrier family 3 member 2)
- ADAM23 (ADAM metallopeptidase domain 23)
- CCDC40 (coiled-coil domain 40 molecular ruler complex subunit)
- AP1S1 (adaptor related protein complex 1 subunit sigma 1)
- BLNK (B cell linker)
- ADM (adrenomedullin)
- LINC01565 (long independently transcribed non-coding RNA 1565)
- RPL18 (ribosomal protein L18)
- SSTR3 (somatostatin receptor 3)

Down-regulated or lower (35):
- DDX5 (DEAD-box helicase 5)
- PAGR1 (PAXIP1 associated glutamate rich protein 1)
- TM4SF1 (transmembrane 4 L six family member 1)
- MARS1 (methionyl-tRNA synthetase 1)
- RAB11FIP2 (RAB11 family interacting protein 2)
- COX7B (cytochrome c oxidase subunit 7B)
- TBC1D1 (TBC1 domain family member 1)
- TEAD3 (TEA domain transcription factor 3)
- PTPN13 (protein tyrosine phosphatase non-receptor type 13)
- NTRK2 (neurotrophic receptor tyrosine kinase 2)
- IGHM (immunoglobulin heavy constant mu)
- ZNF10 (zinc finger protein 10)
- LMX1B (LIM homeobox transcription factor 1 beta)
- ITGB3BP (integrin subunit beta 3 binding protein)
- ZFAND5 (zinc finger AN1-type containing 5)
- HAVCR1 (hepatitis A virus cellular receptor 1)
- ACO2 (aconitase 2)
- COX7A2 (cytochrome c oxidase subunit 7A2)
- CCKBR (cholecystokinin B receptor)
- DNAH17 (dynein axonemal heavy chain 17)
- IQCH (IQ motif containing H)
- ARHGAP35 (Rho GTPase activating protein 35)
- ZC3H7B (zinc finger CCCH-type containing 7B)
- XPNPEP1 (X-prolyl aminopeptidase 1)
- LIMK1 (LIM domain kinase 1)
- DUSP7 (dual specificity phosphatase 7)
- CDC45 (cell division cycle 45)
- OR2W1 (olfactory receptor family 2 subfamily W member 1)
- PPID (peptidylprolyl isomerase D)
- GNL3L (G protein nucleolar 3 like)
- LSM14A (LSM14A mRNA processing body assembly factor)
- DTNA (dystrobrevin alpha)
- OXCT1 (3-oxoacid CoA-transferase 1)
- KIF5C (kinesin family member 5C)
- ARID4B (AT-rich interaction domain 4B)

Set: CPC009 VCAP 6H-BRD-K53461563-10.0
